CPC017 NPC 24H-chlorpromazine-10.0
Homo sapiens, Enrichr library LINCS L1000 Chem Pert

Set type: genes differentially expressed after treatment with a drug or compound
Resource: https://clue.io/

Up-regulated or higher (57):
ABI2 ACTL7A ALG12 APMAP APOA1 ARG1 ARHGAP28 CAPZA2 CBLL1 CCNC CEP104 COPZ1 COX7C DAXX DECR2 EPS8L1 ESR1 FERMT2 FOXM1 FOXO3 GINS3 HERC6 HMGA2 INTS9 IREB2
KAT7 KDR KPNB1 MAP2K2 MEIS3P1 MT1G MTMR4 MTMR7 NBR1 NCR3 NEU2 NPAS1 NPY NRXN2 NUDT9 OR1D2 PATJ PLCE1 PPFIBP2 PPIA PRY PTBP2 RAB2A STUM TAOK2
TBC1D1 TCF3 TDRD3 TNFAIP8 ULK2 WSB1 ZNF365

Down-regulated or lower (37):
- ADCY2 (adenylate cyclase 2)
- ADM (adrenomedullin)
- AKR1C1 (aldo-keto reductase family 1 member C1)
- APOC4 (apolipoprotein C4)
- ATP2B2 (ATPase plasma membrane Ca2+ transporting 2)
- BCLAF1 (BCL2 associated transcription factor 1)
- BECN1 (beclin 1)
- CADM4 (cell adhesion molecule 4)
- CALM1 (calmodulin 1)
- CAMK2A (calcium/calmodulin dependent protein kinase II alpha)
- CCDC33 (coiled-coil domain containing 33)
- CCDC40 (coiled-coil domain 40 molecular ruler complex subunit)
- CDKN2D (cyclin dependent kinase inhibitor 2D)
- CEBPE (CCAAT enhancer binding protein epsilon)
- CEP83 (centrosomal protein 83)
- CLDN11 (claudin 11)
- COBLL1 (cordon-bleu WH2 repeat protein like 1)
- COL8A1 (collagen type VIII alpha 1 chain)
- CORO1A (coronin 1A)
- CPLANE1 (ciliogenesis and planar polarity effector complex subunit 1)
- CRHR1 (corticotropin releasing hormone receptor 1)
- CSGALNACT2 (chondroitin sulfate N-acetylgalactosaminyltransferase 2)
- DDX18 (DEAD-box helicase 18)
- DEPDC5 (DEP domain containing 5, GATOR1 subcomplex subunit)
- DHRS2 (dehydrogenase/reductase 2)
- DNAL4 (dynein axonemal light chain 4)
- DPM3 (dolichyl-phosphate mannosyltransferase subunit 3, regulatory)
- EXTL1 (exostosin like glycosyltransferase 1)
- FAS (Fas cell surface death receptor)
- GNAS (GNAS complex locus)
- GPD2 (glycerol-3-phosphate dehydrogenase 2)
- HDAC6 (histone deacetylase 6)
- HEG1 (heart development protein with EGF like domains 1)
- HMGCS1 (3-hydroxy-3-methylglutaryl-CoA synthase 1)
- HNRNPL (heterogeneous nuclear ribonucleoprotein L)
- PUM2 (pumilio RNA binding family member 2)
- SGCB (sarcoglycan beta)
